# BRD-K99446825

Organism: Homo sapiens
Source: Harmonizome dataset LINCS L1000 CMAP Chemical Perturbation Consensus Signatures
Set type: small molecule perturbation
Association: gene-small molecule associations by differential expression of gene following small molecule perturbation
Measurement: gene expression by L1000 assay

Increased expression (198):
DCUN1D1, GM2A, PSPC1, ESR1, PARN, TLR3, HERC6, ZNF768, BARD1, PRDM10, ZNF606, EGOT, DDX43, HMGN3, RTP4, CDK8, PRSS23, DNAI7, RMI1, GATA2, EOGT, DNAJC16, RDH14, MCM9, DNA2,
RBBP8, ORC5, ZNF184, NME5, MCTP2, IP6K2, GATA3, TRMT1L, ATF5, CDH3, TARP, ZNF200, TRIM66, CDC14B, SPDEF, URGCP, SP4, GPR157, ZNF174, ERCC3, ZNF443, SEMA4C, RNF6, FAF2, MICU2,
ZFYVE16, CKAP2, CSPP1, ZBED1, GPER1, BRD8, LPGAT1, IFIT3, SLC24A3, CCL4, ZNF8, INTS6, SLC61A1, SETD1B, GZMB, ZMPSTE24, B3GALT4, TRIM68, RSAD2, TIAL1, CYP1A1, MSMB, KIF3A, JADE3, CDK13,
TMEM87A, SRI, PAGE4, IFIT2, C1orf174, ZMYM1, CEP152, CIAPIN1, ZNF180, GGNBP2, XYLT2, ENPEP, SUZ12, UVRAG, MAN2A2, PAX2, WEE1, TBK1, PSMA2, FBXL4, TSGA10, ZNF148, MAPK9, FOXA1, TMEM121,
EGFL6, NUP42, RPL38, MAML1, ST6GALNAC2, TRIM33, SLC35D2, NUP98, MED7, CAMLG, ROR2, FZD1, IFT74, POLR1D, CREBBP, ASMTL, INTS14, MUL1, S100PBP, BPIFA1, KHDRBS1, PLGRKT, SESN1, CHD8, DUT,
NDST2, CCL8, THAP3, MEIS2, IQCH, CEP57, XPA, ZNF12, CLOCK, KLHL22, HERC5, RFK, SLF2, IFT81, ZFYVE9, RBM15, CTCF, UBOX5, N4BP2L2, USP20, RANBP6, PYROXD1, UBE4A, HHAT, BOLA1,
CLK4, DNAAF1, C2CD2, FUZ, GATAD1, CSTF1, PARP2, ZNF264, CDC23, SKP2, SERPINF1, DPY19L4, PDS5B, C5orf15, KATNBL1, PPP4R2, CBX3, PDZRN4, CILP, TMEM176B, TMEM183A, CCNJ, ZSCAN31, IFNAR2, NR2C1,
TMEM62, SLC16A6, ZNF562, LCMT2, ZNF45, CD19, STAT5A, KPNA3, NDE1, CCR5, SEPHS2, YTHDF2, SETDB1, FAM111A, ZNF84, KRT15, EBLN2, GMPR, POLD3, PTGDR, GPNMB, ARFGEF1, ZCCHC10

Decreased expression (183):
FKBP1A HAPLN1 MYO1C KLHDC3 LCT COL4A2 GSTM2 CDK4 DHCR7 RTL8C DLGAP5 SSBP2 U2AF2 ARF3 GSTM1 VIL1 SNAI1 TAGLN2 HPCAL1 MYH9 GNG4 SLC2A3 ST6GALNAC4 EDIL3 INPP5K
GIT2 VPS37B PFN1 UBAP2L KCTD12 FLNB STX1A SLC29A1 DOCK1 RASA3 DSTN MORC4 FOXD1 STXBP1 CLCNKB RIPOR1 HSP90B1 CACNA1I CDC123 CAPZB EIF4EBP1 SH3TC1 HIVEP3 PPME1 MYO7A
FCHO1 SERPINE1 CRYBA4 TAC3 COTL1 RAB5C SH3BGRL3 PDK1 BANF1 ATP6V0C ITGB6 DNAJA4 DTX3 CALR ACTN4 PPP2CB DPYSL2 ROR1 COL4A1 ROGDI NPDC1 GSN CALM3 IL36R IQSEC2
ROBO3 CDA IL11 FCMR PDE1C STARD8 CNPY3 PLK3 SERP1 PSMC4 PTCH2 PKM GAP43 DPYD PNMT ZFP36 VPS53 RARA NUMB YBX1 INA ADAM15 NDFIP1 SLC39A14 CSF2
EPS8L3 TPST2 GNG12 APH1A LSM14B PTPRZ1 ATP6V0E2 ACE TAF7L GNS CTDSP2 TGFB1 FAR2 COPA MAPRE2 GLUD2 HSPB1 DRG2 MBTPS1 AKT3 TSC22D3 UAP1L1 YWHAE ALDH2 SLC30A3
RIOX2 RRP12 BDNF MYL9 APLP2 JUP UTRN SH2B3 MAP1B BCAT1 OAZ1 SCPEP1 DDX25 VIM PLXNA2 OXSR1 PDE11A TNFAIP1 HTR1D VIPR1 PSMG1 RTL8A ZFPL1 KRT75 LSS
GFPT2 PLEC CDK2AP2 BPY2 KLF3 CNTNAP1 HKDC1 STRN4 C2CD2L SLC6A9 LY6H JOSD1 LDLR JUNB CAPNS1 ALDH6A1 PPP3R1 FNTB FOXRED2 CDON LY9 SLC8B1 TIMP4 SPINT2 SLC12A3
VEGFB BST1 SLC12A5 PRNP SUPT6H ZC3H7B CRCP PDE2A
